Organism: Homo sapiens
Source: Harmonizome dataset NIBR DRUG-seq U2OS MoA Box Gene Expression Profiles
Set type: drug perturbation
Association: gene-drug perturbation associations by differential expression of gene following drug perturbation
Measurement: gene expression by RNA-seq

Increased expression (57):
FKBP1A, CENPM, SNRPD2, RPS9, RPLP2, DHPS, MPG, MVP, COX8A, LOC112694756, CCT7, VPS28, SNRPB, TNNI3, RPS15, NDUFS8, SCAND1, RPL18A, EIF5AL1, PHPT1, C19orf33, BLVRB, TIMM44, GAPDH, CYB5R3,
POLR2I, DDAH2, RPL18, NDUFA13, RABAC1, HSD17B10, UQCRC1, RPS5, DGCR6L, LSM7, IMPDH2, CCNI, RUVBL2, ATOX1, RPA3, YIF1A, CIAO2B, ABHD14B, NENF, LGALS1, ANAPC11, NSMCE1, ECI1, SLC3A2, GAMT,
POLD2, RPLP1, MZT2B, EIF3C, KRT17, NDUFB7, PSMC3

Decreased expression (12):
DDX5, DDX56, HLA-C, SERPINE1, LARS2, NDN, TPM1, CCN2, TMED10, NUF2, CRIPT, TUBD1

Gene set: BB-40-KK84_1uM
Dose=1uM, N-(6-Aminohexyl)-5-Chloro-1-Naphthalenesulfonamide, Calmodulin Antagonists;K(V)11.1 (erg1) Channel Blockers;K(V)1.5 Channel Blockers targeting CALM1, KCNA5, KCNH2 (Novartis, 5681)
Link: https://pubchem.ncbi.nlm.nih.gov/compound/5681
